SQ-22536
Homo sapiens, Enrichr library LINCS L1000 Chem Pert Consensus Sigs

Set type: genes differentially expressed after treatment with a drug or compound
Resource: https://maayanlab.cloud/sigcom-lincs/#/Download

Up-regulated or higher (247):
ACOX2, ADGRA3, ADH1C, ADH5, ADORA2B, AGR2, AKAP7, AKAP9, ALDH18A1, AMIGO2, ANGPT1, ANOS1, APMAP, APOBEC3B, ARL6IP5, ATP8A1, ATXN1, C1RL, C3, CA2, CADPS2, CAMK2N1, CASD1, CCL5, CCNB1IP1,
CCR7, CD14, CD302, CD40, CD59, CD9, CDC25B, CDKN2A, CHGA, CHST1, CIB1, CLCA1, CLEC11A, CLNS1A, COG2, COPS7A, CP, CPD, CRYBG1, CSAD, CSF1R, CST3, CST7, CTNND1, CX3CR1,
CXCL10, CXCL11, CYFIP1, DALRD3, DAZAP2, DOCK10, EDNRB, EEF2, EFHD1, ELP1, ELP5, ENO2, EPCAM, EPHB4, ESR1, FABP1, FAM13A, FAM171A1, FAM3C, FBL, FKBP1A, FMO3, FOXA2, FOXG1, FPGS,
GABRP, GASK1B, GGA1, GLS2, GNA11, GNLY, GOLT1B, GPR171, GPR65, GRIA2, GSTA1, GSTA4, GZMA, GZMB, HEBP1, HLA-DPA1, HLA-DQA1, HLA-DRB1, HNMT, HOOK2, HOXA10, IARS2, IDO1, IGFBP2, IGFBP4,
IKZF1, IL2RB, INPP4B, IPCEF1, ITK, JAG1, KIF20A, KLRB1, KRT18, KRT7, LDB2, LEFTY1, LGALS1, LGR5, LRBA, LRIG1, LRP5, LRRC59, LY75, LYN, MAMLD1, MAPK13, MED24, MEF2C, MEX3D,
MICAL2, MLF2, MMP12, MOK, MRPS2, MTA1, MUC16, MYH9, MYO5C, NDP, NFE2L3, NGRN, NOTCH2, NR2F2, NR3C1, NRGN, NRIP1, NRP1, NSMF, NT5DC2, NUSAP1, OBSL1, PAEP, PAK1, PAPSS2,
PDE4A, PEA15, PEG10, PHB2, PHLDA2, PLPP1, POP5, PRC1, PRF1, PRKCQ, PRMT1, PROM1, PRR5L, PRUNE2, PSMD3, PTCH1, RAD23B, RASGRP1, RFC5, RFTN1, RHOB, RNF167, RPL35, RPS4Y1, RPS5,
S100A10, SATB2, SCGB1D2, SCGB2A1, SCGB2A2, SCNN1A, SDC2, SDC4, SEMA4C, SERPINA1, SERPINE2, SET, SHANK2, SLC22A4, SLC23A2, SLC27A2, SLC27A3, SLC39A6, SLC5A6, SLCO2B1, SMAD7, SMYD2, SNAI2, SNAP25, SORBS2,
SORL1, SPON1, SPP1, SRP9, SSX1, STAB1, STAT4, STUB1, STX1A, SULT1A1, TACSTD2, TAPBP, TBC1D8, TCIM, TEAD4, TFF1, TFF3, TGFB2, TGFBI, TGFBR2, THAP12, TIMM13, TJP2, TKTL1, TLE1,
TLE4, TLR4, TOMM20, TOP2A, TOX3, TPST2, TRAF3IP2, TRIB2, TSC22D1, TSFM, UBAC1, UBP1, UGT2B15, UGT2B17, VCAM1, VDR, VSNL1, VTCN1, WT1, YWHAH, ZNF22, ZNF266

Down-regulated or lower (246):
ABCC5 ABCD3 ABHD11 ACKR3 ACTA2 ACTG2 AHNAK2 AK4 AKAP12 AKR1B1 ALDH1A3 ALOX15B ALOX5 ANK2 ANXA1 APOD ARG2 ARHGAP15 ARHGEF2 ATF3 ATP1A2 ATP6V1D BBX BEX3 BNC2
BTG2 CAPZA2 CAV1 CCDC86 CD79B CDH19 CDKN1B CDKN2C CFD CFH CHIC2 CHRDL1 CLGN CNN1 COCH COL14A1 CPA3 CRABP1 CRELD2 CRISPLD2 CRK CRYAB CSNK1A1 CTSK CTSZ
CXCL14 CYB5R2 CYBA CYFIP2 CYP1B1 DAPK1 DCN DDIT3 DDIT4 DDR2 DIXDC1 DKK1 DNAJB1 DNTT DUSP3 DYRK3 EIF5 EPHA3 EPN2 EXOSC4 F13A1 FA2H FABP5 FADS1 FAS
FBLN1 FBLN2 FLRT3 FRZB FSTL3 FUT8 G0S2 GAS1 GAS7 GATA3 GATM GDF15 GPC3 GPER1 GPM6B GPNMB GPR137B GPR143 GPX2 GPX3 GRB2 HERPUD1 HMGCS1 HMOX1 HOMER1
HSPA13 HSPA2 HSPA6 HSPB8 HSPH1 IFI6 IFRD1 IFT57 IGF1R IGFBP6 IL1R1 IPO13 ISLR ITGB4 JCHAIN JPT1 KCNJ15 KLK5 KRT23 LAGE3 LMO3 LPL LSM5 LXN LYZ
MAP1A MAPT MBP MCUB MCUR1 MDFIC MFAP4 MFAP5 MFNG MGLL MGP MLLT11 MME MOXD1 MSRB2 MT1M MTUS1 MUC5AC MXRA8 MZB1 OAS1 PCP4 PCSK5 PDE10A PDGFRL
PELI1 PENK PFKFB3 PIM1 PKIA PLBD1 PLIN2 PLK2 PLP1 POU2AF1 PPP1R1A PPP1R3C PPP2R3A PRB4 PRR4 PTGIS PTHLH PTN PTP4A3 PTPRZ1 QPRT RARRES2 RGCC RGS2 RGS5
RHCG ROBO1 RRAGC RRAGD SASH1 SCRG1 SCUBE2 SDCBP SEMA3C SERPINA3 SERPINB3 SIK1 SKAP2 SLC12A2 SLC16A1 SLC16A4 SLC19A2 SLC22A17 SLC7A1 SLN SNAPC1 SOD3 SOX10 SPINK1 SPOCK1
SPRR1A SPRR3 SRC SRPX SSPN STK26 STK39 SULT1C2 SUPV3L1 SYNM TBC1D9 TENM3 TES TF TFDP2 TGFBR3 TGIF1 THBS4 TIMM9 TMCC1 TMEM140 TMEM70 TMEM87A TMT1A TNFAIP6
TRIM29 TUBA3D TUBB2B TUBB6 UCHL1 UPK1B UST VAT1 WASHC4 WDTC1 WIF1 ZC2HC1A ZDHHC6 ZIC1 ZNF148 ZNF160 ZNF165 ZNF423 ZNF430 ZNF706 ZNF91
